# NCK1

Organism: Homo sapiens
Source: Harmonizome dataset LINCS L1000 CMAP CRISPR Knockout Consensus Signatures
Set type: gene perturbation
Association: gene-gene associations by differential expression of gene A following perturbation of gene B
Measurement: gene expression by L1000 assay

NCK adaptor protein 1. The protein encoded by this gene is one of the signaling and transforming proteins containing Src homology 2 and 3 (SH2 and SH3) domains. It is located in the cytoplasm and is an adaptor protein involved in transducing signals from receptor tyrosine kinases to downstream signal recipients such as RAS. Alternatively spliced transcript variants encoding different isoforms have been found. [provided by RefSeq, Jun 2010] (NCBI Entrez Gene Database, 4690)

Increased expression (249):
CXCL12, CHEK2, NTS, IGFBP5, SELENOP, ADD3, EIF5A, CYP1B1, AUTS2, NDN, MARCKS, CCNA2, NELL2, SLC5A6, CARHSP1, SFRP1, RBM3, BIRC5, NR3C1, CPVL, PEG10, MDK, RARRES1, KIF20A, SKIC8,
DACH1, PDIA3, AURKB, BPHL, LTBP1, NQO2, ECI2, ANXA6, CCR5, FCER1A, NREP, CXCR4, ACAT2, SORD, SEC23A, SIRT3, NUDT21, SHTN1, FAM171A1, HOXC6, ARID4A, RESF1, DPYSL2, IGFBP2, EPHB2,
CYCS, PBX1, PIN1, SPTSSA, OIP5, NLRP2, SCNN1A, NEK2, CCNI, MAP2K6, GPR65, CETN2, STX10, PAK1, CD48, RAD23B, TPX2, SEPHS1, PER3, HILPDA, IDH2, HMGB2, UAP1, NR2F1, TTC3,
VCAN, NUSAP1, PRDX2, NUCKS1, CALB1, COQ2, EREG, IGF1, ME2, IQGAP2, GCA, WT1, HMGN4, AZIN1, PRKDC, PPA2, PTPN22, MAL, OTULINL, THAP9-AS1, PIMREG, CALML4, DLGAP5, LBR, PRKCB,
LARS1, DCXR, C7, PPP2R3C, TUBB2A, DPYSL3, ADRA2A, KIF11, ERAP2, BUB1, PNMA2, AOC1, CD2, PACSIN3, GLIPR1, ENOPH1, SRSF7, IFT52, CTSC, DHRS3, CAPZB, HADHA, TMEM38B, COL1A2, NELL1,
ALDH1A2, HMGN5, ABCC3, THYN1, DDAH2, TIA1, COPS4, PADI2, MAD2L1, CHEK1, TMEM106B, MAGT1, HNRNPH3, GINS2, HBB, SUN1, MSMO1, TSPAN8, ARRB2, CSRP3, ADORA2B, MSLN, CENPF, LMNB1, POLE2,
STEAP1, FBN1, LGR5, IMPA2, TREM1, EGR3, RFC2, HAL, INSIG1, G3BP2, PTGS1, BMP4, CCNA1, ZDHHC6, TRMT5, EVI2A, OSGEPL1, ATP8B4, IARS2, JAKMIP2, PRIM1, ARL3, SOX11, MYL6B, TSPAN6,
CES1, MUC16, FKBP10, DAXX, PPP3CB, TKTL1, CDK1, HPF1, LANCL1, IKBKE, ITGAE, GNG4, MARCHF1, BCL11B, NUP37, CD1C, ZNF467, GPR37, TMEFF1, UCHL1, ZNF266, PSRC1, NMU, ELOVL6, FABP6,
RNF5, RPL26L1, ANKS1B, FYB1, CLC, FHOD3, MEX3D, FUS, LEFTY1, HSDL2, KLK8, RNF167, RNASEH2A, SRD5A1, KRCC1, AKR7A2, CFD, ARPC5, MRPS18B, GRB7, CPOX, SHLD2, LSM2, ITK, CD3G,
HSD11B2, TIMELESS, RPS6KA1, ADH5, CTNNAL1, GPX4, PGM1, ASF1B, SMC1A, AKR7A3, ACE2, UBE2E3, F2R, CSGALNACT2, GALNT6, EFEMP1, TAF9B, KDM3A, DEGS1, HNRNPA3, SSR2, ZFP36L1, XCL1, BNIP3L

Decreased expression (250):
TCTA, IFI27, BAMBI, KRT14, PROM1, PERP, PMP22, S100A8, HSPA1A, APOD, GPNMB, KRT17, DYNLL1, CRYAB, CDKN1A, MT1X, IGF1R, TNFRSF10B, H2BC12, MX1, GADD45A, DNAJA3, WASL, IRF9, TAP1,
SLC35D1, MGLL, SLC38A1, PLAAT3, KRT23, TRIM22, CXCL2, C1QB, PLK2, HMOX1, MET, MTUS1, KRT5, ZFP36, SIK1, PFN2, SMAD7, RELB, KRT6A, AMOTL2, NEAT1, NUPR1, SFN, MTCL1, MT1G,
AQP1, H1-2, SCRG1, STC2, TRIM29, SPP1, REXO2, SPRED2, IFI6, FNDC3B, ISG20, TIMM22, GNAS, RFX5, SLC31A2, DDX21, SWAP70, CTSZ, MT1M, GSN, GRN, EHD3, CXCL10, MVP, SLC20A1,
CTTN, KLF2, SCUBE2, KANK1, C1QA, KRT7, TPST2, S100A11, RNH1, HTATIP2, PLEKHM1, CD40, SPTBN1, AMDHD2, INPP4B, UBE2L6, SOCS2, RND3, KLF5, CD58, KLK11, ZMAT3, ISG15, CYP4B1, TRIP6,
TRAF3IP2, CSTA, IER5, TENT5A, NOTCH1, SPRY4, KPNA6, SAMD4A, SEMA5A, CCND3, ST3GAL1, NFE2L1, DNAJB2, ARHGAP29, TP63, DRAM1, FCER1G, COL11A1, CNOT7, ETV5, KRT16, BTG1, INHBA, FOXD1, PDGFA,
DOCK9, SPHK1, STAT1, GPER1, MFAP5, RFTN1, TGFBR3, PDPK1, MBNL2, GYG1, CD55, KRT6B, PARP12, AMIGO2, SEC14L1, ZCCHC2, ITIH5, TM4SF1, H2BC5, ADAMTS1, OAS2, FTH1, S100A9, LYPD3, SPRR1B,
ADIRF, SCPEP1, CCL18, FXYD3, GOLGA8H, TXLNA, FHL2, CA2, TIMP1, CAPN1, CXCL9, IRS1, MITF, LRP4, SUSD6, MXRA7, MAN2A1, TMEM131L, PAPSS2, BCL2L2, BST2, TNS3, TACSTD2, ENTPD3, LDOC1,
ARMCX3, MYC, PDLIM4, NNMT, APOL1, PSMD12, POLDIP2, LAMC2, WARS1, XPO7, HSPH1, TSC22D2, ITSN2, ANXA4, OXTR, H2AC6, AHNAK2, RGS16, KRT34, DKK4, PPL, CEMIP2, HLA-F, CTSD, H2BC21,
TSLIG3A, TUFT1, SLC2A6, PTPRK, VLDLR, MAOB, SLC39A14, GDF15, PPP1R15A, KLF9, IGF2R, FADS3, YRDC, FKBP11, KLK10, ITPKB, SPRY1, SNAI2, RGS2, TIMP3, EFHD1, CXCL8, MAP7, SERPINA1, COL16A1,
KCNN2, HOPX, TNFRSF12A, RTN2, AKAP9, PIP, ARHGEF2, PFKFB3, GSTP1, GPX1, UCP2, KRT15, MLLT3, PLK3, SOX4, POSTN, TIPARP, RAPGEF2, TMCC1, CTSL, SLC30A1, NRCAM, DIO2, CX3CL1, FOXO1

Link: https://ncbi.nlm.nih.gov/gene/4690
